CPC007 HCC515 6H-BRD-K95196255-10.0
Homo sapiens, Enrichr library LINCS L1000 Chem Pert

Set type: genes differentially expressed after treatment with a drug or compound
Resource: https://clue.io/

Up-regulated or higher (138):
- MAPKBP1 (mitogen-activated protein kinase binding protein 1)
- SCRN1 (secernin 1)
- TCP11L1 (t-complex 11 like 1)
- DSP (desmoplakin)
- GTF2H3 (general transcription factor IIH subunit 3)
- REEP4 (receptor accessory protein 4)
- COCH (cochlin)
- DCAF11 (DDB1 and CUL4 associated factor 11)
- TRIM13 (tripartite motif containing 13)
- HBS1L (HBS1 like translational GTPase)
- RAB11FIP2 (RAB11 family interacting protein 2)
- PMPCA (peptidase, mitochondrial processing subunit alpha)
- KDM6A (lysine demethylase 6A)
- AKT1 (AKT serine/threonine kinase 1)
- PLEKHH3 (pleckstrin homology, MyTH4 and FERM domain containing H3)
- GSG1 (germ cell associated 1)
- DBP (D-box binding PAR bZIP transcription factor)
- BTBD3 (BTB domain containing 3)
- CPD (carboxypeptidase D)
- NKAPD1 (NKAP domain containing 1)
- LINC00588 (long independently transcribed non-coding RNA 588)
- ABCC3 (ATP binding cassette subfamily C member 3)
- EXOC6B (exocyst complex component 6B)
- UBR7 (ubiquitin protein ligase E3 component n-recognin 7)
- CDC42EP1 (CDC42 effector protein 1)
- NCR3 (natural cytotoxicity triggering receptor 3)
- FLJ42627 (uncharacterized LOC645644)
- PLCE1 (phospholipase C epsilon 1)
- EPS8 (EGFR pathway substrate 8, signaling adaptor)
- NOSIP (nitric oxide synthase interacting protein)
- EPS8L2 (EPS8 signaling adaptor L2)
- RREB1 (ras responsive element binding protein 1)
- TLCD3A (TLC domain containing 3A)
- FTSJ1 (FtsJ RNA 2'-O-methyltransferase 1)
- MCM3 (minichromosome maintenance complex component 3)
- KIAA0319L (KIAA0319 like)
- HOMER2 (homer scaffold protein 2)
- GAS8-AS1 (GAS8 antisense RNA 1)
- PTK2B (protein tyrosine kinase 2 beta)
- RFX5 (regulatory factor X5)
- ECHDC2 (enoyl-CoA hydratase domain containing 2)
- FBXL12 (F-box and leucine rich repeat protein 12)
- RNH1 (ribonuclease/angiogenin inhibitor 1)
- ZNF148 (zinc finger protein 148)
- FPGS (folylpolyglutamate synthase)
- ADCY2 (adenylate cyclase 2)
- ALDH3A2 (aldehyde dehydrogenase 3 family member A2)
- IL22RA1 (interleukin 22 receptor subunit alpha 1)
- BRAP (BRCA1 associated protein)
- ECPAS (Ecm29 proteasome adaptor and scaffold)
- XK (X-linked Kx blood group antigen, Kell and VPS13A binding protein)
- KCND3 (potassium voltage-gated channel subfamily D member 3)
- ARAP2 (ArfGAP with RhoGAP domain, ankyrin repeat and PH domain 2)
- CD55 (CD55 molecule (Cromer blood group))
- REG1CP (regenerating family member 1 gamma, pseudogene)
- AASS (aminoadipate-semialdehyde synthase)
- IGHM (immunoglobulin heavy constant mu)
- BIRC2 (baculoviral IAP repeat containing 2)
- HTR3A (5-hydroxytryptamine receptor 3A)
- BAZ2A (bromodomain adjacent to zinc finger domain 2A)
- CCDC144A (coiled-coil domain containing 144A)
- HNF4A (hepatocyte nuclear factor 4 alpha)
- APEH (acylaminoacyl-peptide hydrolase)
- EHD1 (EH domain containing 1)
- HDGFL3 (HDGF like 3)
- NR2F6 (nuclear receptor subfamily 2 group F member 6)
- FLNA (filamin A)
- ABCC6 (ATP binding cassette subfamily C member 6)
- ABI2 (abl interactor 2)
- COL10A1 (collagen type X alpha 1 chain)
- ADH5 (alcohol dehydrogenase 5 (class III), chi polypeptide)
- CD3E (CD3 epsilon subunit of T-cell receptor complex)
- CUL9 (cullin 9)
- KRT84 (keratin 84)
- NOC2L (NOC2 like nucleolar associated transcriptional repressor)
- PSMB8 (proteasome 20S subunit beta 8)
- DUSP14 (dual specificity phosphatase 14)
- PPP1R7 (protein phosphatase 1 regulatory subunit 7)
- CD300A (CD300a molecule)
- NRG1 (neuregulin 1)
- NPBWR2 (neuropeptides B and W receptor 2)
- MAP2K2 (mitogen-activated protein kinase kinase 2)
- CHD3 (chromodomain helicase DNA binding protein 3)
- NRIP3 (nuclear receptor interacting protein 3)
- HSPH1 (heat shock protein family H (Hsp110) member 1)
- PLS1 (plastin 1)
- NPEPL1 (aminopeptidase like 1)
- BCKDK (branched chain keto acid dehydrogenase kinase)
- ADSS2 (adenylosuccinate synthase 2)
- HLA-DRA (major histocompatibility complex, class II, DR alpha)
- ELK4 (ETS transcription factor ELK4)
- CDKN2D (cyclin dependent kinase inhibitor 2D)
- UGT8 (UDP glycosyltransferase 8)
- PAX4 (paired box 4)
- KLHL21 (kelch like family member 21)
- CLN5 (CLN5 lysosomal BMP synthase)
- SEC63 (SEC63 protein translocation regulator)
- ERAL1 (Era like 12S mitochondrial rRNA chaperone 1)
- JMJD7 (jumonji domain containing 7)
- CYLD (CYLD lysine 63 deubiquitinase)
- TANK (TRAF family member associated NFKB activator)
- CCDC81 (coiled-coil domain containing 81)
- COLGALT2 (collagen beta(1-O)galactosyltransferase 2)
- DEFB1 (defensin beta 1)
- MTMR7 (myotubularin related protein 7)
- RPAP1 (RNA polymerase II associated protein 1)
- AK2 (adenylate kinase 2)
- PMP22 (peripheral myelin protein 22)
- COPZ2 (coat protein complex I subunit zeta 2)
- CLCNKB (chloride voltage-gated channel Kb)
- NBR1 (NBR1 autophagy cargo receptor)
- MEIS3P1 (Meis homeobox 3 pseudogene 1)
- ATF4 (activating transcription factor 4)
- ITIH3 (inter-alpha-trypsin inhibitor heavy chain 3)
- BCR (BCR activator of RhoGEF and GTPase)
- NUDT7 (nudix hydrolase 7)
- DDB2 (damage specific DNA binding protein 2)
- CETN1 (centrin 1)
- BDH2 (3-hydroxybutyrate dehydrogenase 2)
- GGA1 (golgi associated, gamma adaptin ear containing, ARF binding protein 1)
- BCL10 (BCL10 immune signaling adaptor)
- GRN (granulin precursor)
- ADCY9 (adenylate cyclase 9)
- FAIM (Fas apoptotic inhibitory molecule)
- CRYGC (crystallin gamma C)
- EZH2 (enhancer of zeste 2 polycomb repressive complex 2 subunit)
- ITGB3 (integrin subunit beta 3)
- ATXN10 (ataxin 10)
- RPA1 (replication protein A1)
- PRY (PTPN13 like Y-linked)
- ACVR1 (activin A receptor type 1)
- PNLIPRP2 (pancreatic lipase related protein 2 (gene/pseudogene))
- ST3GAL6 (ST3 beta-galactoside alpha-2,3-sialyltransferase 6)
- METTL4 (methyltransferase 4, N6-adenosine)
- DICER1 (dicer 1, ribonuclease III)
- DLEC1 (DLEC1 cilia and flagella associated protein)
- GHR (growth hormone receptor)
- CEP76 (centrosomal protein 76)

Down-regulated or lower (65):
- IFT81 (intraflagellar transport 81)
- ESR1 (estrogen receptor 1)
- KCNK5 (potassium two pore domain channel subfamily K member 5)
- TFDP1 (transcription factor Dp-1)
- HMBS (hydroxymethylbilane synthase)
- NCK2 (NCK adaptor protein 2)
- COPS7B (COP9 signalosome subunit 7B)
- TMT1A (thiol methyltransferase 1A)
- ANKRD2 (ankyrin repeat domain 2)
- ASAP2 (ArfGAP with SH3 domain, ankyrin repeat and PH domain 2)
- PTPN1 (protein tyrosine phosphatase non-receptor type 1)
- GCAT (glycine C-acetyltransferase)
- ITIH4 (inter-alpha-trypsin inhibitor heavy chain 4)
- AOX1 (aldehyde oxidase 1)
- HLTF (helicase like transcription factor)
- NRCAM (neuronal cell adhesion molecule)
- ZNF862 (zinc finger protein 862)
- ARHGAP25 (Rho GTPase activating protein 25)
- ACBD3 (acyl-CoA binding domain containing 3)
- GBX2 (gastrulation brain homeobox 2)
- LAMB4 (laminin subunit beta 4)
- CALM1 (calmodulin 1)
- CUL4B (cullin 4B)
- ABCE1 (ATP binding cassette subfamily E member 1)
- CEP57 (centrosomal protein 57)
- P4HA2 (prolyl 4-hydroxylase subunit alpha 2)
- CCL18 (C-C motif chemokine ligand 18)
- CRB1 (crumbs cell polarity complex component 1)
- HLF (HLF transcription factor, PAR bZIP family member)
- EGFR (epidermal growth factor receptor)
- BAX (BCL2 associated X, apoptosis regulator)
- ATP2A3 (ATPase sarcoplasmic/endoplasmic reticulum Ca2+ transporting 3)
- GREM2 (gremlin 2, DAN family BMP antagonist)
- GPR161 (G protein-coupled receptor 161)
- CAPN1 (calpain 1)
- ITFG1 (integrin alpha FG-GAP repeat containing 1)
- EDA (ectodysplasin A)
- BAZ2A (bromodomain adjacent to zinc finger domain 2A)
- ICAM1 (intercellular adhesion molecule 1)
- CD24 (CD24 molecule)
- ATP5MG (ATP synthase membrane subunit g)
- CEBPE (CCAAT enhancer binding protein epsilon)
- COPS8 (COP9 signalosome subunit 8)
- DNAJC4 (DnaJ heat shock protein family (Hsp40) member C4)
- ERVMER34-1 (endogenous retrovirus group MER34 member 1, envelope)
- GP9 (glycoprotein IX platelet)
- TRAPPC6A (trafficking protein particle complex subunit 6A)
- ITGB5 (integrin subunit beta 5)
- NFYA (nuclear transcription factor Y subunit alpha)
- ODR4 (odr-4 GPCR localization factor homolog)
- CMPK1 (cytidine/uridine monophosphate kinase 1)
- TBC1D13 (TBC1 domain family member 13)
- CMAS (cytidine monophosphate N-acetylneuraminic acid synthetase)
- NR3C1 (nuclear receptor subfamily 3 group C member 1)
- FASN (fatty acid synthase)
- OPRM1 (opioid receptor mu 1)
- SLC26A1 (solute carrier family 26 member 1)
- AFF1 (ALF transcription elongation factor 1)
- RREB1 (ras responsive element binding protein 1)
- STAMBP (STAM binding protein)
- CIB2 (calcium and integrin binding family member 2)
- TM4SF1 (transmembrane 4 L six family member 1)
- STX11 (syntaxin 11)
- SULT1E1 (sulfotransferase family 1E member 1)
- WDR26 (WD repeat domain 26)
